Gene set: Non-Hodgkin Does Require Mono-Methylation GSE62056 2
Species: Homo sapiens
Database: Enrichr library RNAseq Automatic GEO Signatures Human
Study: GSE62056
Set type: genes differentially expressed between conditions of a GEO RNA-seq study

Up-regulated or higher (250):
ABAT, ABCA7, ACE, ADAM22, ADD3, ADPRH, AEBP1, AFF3, AGR2, AHNAK2, AICDA, AIM2, AMIGO2, AMOTL1, ANKRD26P1, ANO9, APOBEC3G, APOL3, ARHGAP18, ASB13, BACH2, BAG3, BMX, BPIFA2, BST2,
CAPG, CARD16, CASP1, CASP4, CAVIN2, CCDC9B, CD40, CH507-42P11.8, CHST15, CLCF1, CMPK2, CNP, CNR1, CORO1C, CORO2B, CPNE5, CRYL1, CSF2RB, CTD-2521M24.13, CTNNA1, CTSO, CYP2U1, DDN, DDX60, DDX60L,
DENND5B, DHCR7, DHX58, DLG2, DNAJA1, EBF4, ECI2, EIF2AK2, EPB41L1, EPHB1, EPHB2, EPSTI1, EXT1, FBXO39, FCRL3, FGR, FLNB, FMOD, FZD3, FZD4, GAB3, GABBR1, GATM, GBGT1, GFI1B,
GNB3, GNG7, GORASP1, GRM1, GRN, GSX2, HCG4P11, HDAC9, HELZ2, HEPACAM2, HERC6, HIP1R, HIVEP3, HLA-DOA, HLA-F, HOMEZ, HSH2D, IFI16, IFI27, IFI35, IFI44, IFI44L, IFI6, IFIH1, IFIT1,
IFIT2, IFIT3, IFIT5, IFITM1, IGHG1, IGHV4-39, IGKV2-28, IGLL5, IL13RA1, ILDR2, IQSEC1, IRF7, ISG15, ITPR1, JCHAIN, KIAA1210, KIF26B, KIF3C, KLF13, KLHL13, L3MBTL4, LGALS3BP, LGALS9, LHFPL2, LINC03040,
LSP1, LSS, MGLL, MOV10, MPP1, MPZL1, MSMO1, MT1B, MT1X, MT2A, MTUS2, MVB12B, MVP, MX1, MX2, MYBPH, MYD88, MYH7, NCAM1, NDRG4, NEDD4L, NINL, NLRP4, NMI, NPL,
NT5C3A, NT5DC3, OAS1, OAS2, OAS3, OASL, OTOF, P3H3, P4HA2, PALM2AKAP2, PAPLN, PARP10, PARP12, PARP14, PARVG, PDK3, PDZRN4, PECAM1, PFKFB4, PHKA2, PLCB2, PLD4, PLEKHB1, PLEKHH1, PLSCR1,
PLVAP, PML, PNKD, PPM1K, PRDM1, PRR15L, PTPRU, RABGAP1L, RASSF4, RECK, RGCC, RHBDF2, RHOC, RIGI, RIN2, RIPK3, RND2, RNF213, RP1-152L7.5, RP11-1036E20.7, RP13-1032I1.10, RSAD2, RTP4, S100A6, SAMD9,
SAMD9L, SAMHD1, SEPTIN8, SERPINA11, SERPINA9, SESN3, SETBP1, SHFL, SLC1A1, SLC25A43, SLC41A1, SLC43A2, SLC4A4, SOX9, SP110, SPIB, SPOCK2, SPON2, SPP1, SRGAP3, SRGN, STAT1, STAT2, TAMALIN, TANC2,
TAP1, TCL1A, THTPA, TLR7, TMEM100, TMSB10, TNNI1, TP53INP1, TREX1, TRIB1, TRIM21, TRIM22, TRIM25, TUBA1A, UBA7, UBE2L6, UCP2, UNC93B1, USP18, USP41P, XAF1, XPNPEP1, YPEL2, ZBP1, ZBTB42

Down-regulated or lower (250):
AARS1, AC006116.27, ACTR10, ADM2, ANKRD28, AP000619.5, ARL6IP6, ASAP1, ASNS, ATAD2, ATF3, ATF4, ATF5, ATP6V1G2, BEST1, BIRC5, BPNT1, BRAF, BRCA1, BUD31, C12orf75, CARS1, CBLB, CBX4, CCDC71L,
CCP110, CCPG1, CDC25A, CDC45, CDCA5, CDKN1B, CEBPB, CEBPG, CENPL, CENPM, CENPN, CHAC1, CHD1, CHL1, CHMP4C, CHRAC1, CKAP2L, CKS1B, CLIC4, CMTM3, CNOT6L, CRTC3, CRYBG1, CSRNP3, CTH,
CWC27, CXCL11, CYP2R1, CYRIA, DDIT3, DDIT4, DEK, DHRS2, DNAJC12, DNAJC15, DNASE2, DRAM2, DYNLT2B, E2F1, EDEM1, EGR1, EIF1, EIF1B, EIF2S2, EIF4E, ENDOU, ESRP1, ETV4, ETV5, EVI2B,
FAM167A, FAM24B, FBXO5, FNBP1, FRG1HP, GARS1, GDAP1L1, GGNBP2, GHITM, GINS3, GLS, GON7, GOT1, GPATCH11, GPR18, GPR3, GPT2, GRPEL2, GSE1, HASPIN, HCAR2, HCK, HECW2, HLA-DMB, HLCS,
HMGB2, HOXB9, HSPA9, IARS1, IFNGR1, IFRD1, INHBC, INHBE, INIP, IRF2BP2, ITGAE, ITGB2, JDP2, KCNMB3, KDM6B, KIF14, KIF2C, LEAP2, LONP1, LRRFIP1P1, LST1, LTA, LYL1, MAP1LC3B, MAP2K5,
MAP2K6, MAPK10, MIA2, MND1, MSX1, MTHFD1L, MTHFD2, MTX3, NAB2, NBR2, NCAM2, NCAPG, NEMP1, NFE2L1, NFIX, NHSL1, NIBAN1, OGN, ORM2, PAG1, PBK, PCK2, PHGDH, PIERCE2, PLCXD1,
PLIN2, PLK4, PLPP3, PLRG1, PMAIP1, PMS2P6, PPP1R18, PRR11, PSAT1, PTAFR, PTPN6, PXK, RAB39B, RBL1, REV3L, RFFL, RFX3, RGS16, RGS18, RHNO1, RIMBP3B, RMND5A, RNF187, RNF19B, ROCK1P1,
RP11-1023L17.2, RP11-574K11.31, RP11-793I11.1, RP11-823P9.3, RP9, RPL23AP45, RPL39L, RTN3, RUMY1, RUMY2, RUMY3, RUMY4, S1PR2, SARS1, SBDS, SDC3, SEL1L, SENP1, SERPINA1, SESN2, SIRT1, SKA1, SKA3, SLC12A8, SLC16A6,
SLC1A5, SLC35G2, SLC38A1, SLC38A2, SLC39A8, SLC3A2, SLC43A1, SLC7A1, SLC7A11, SLC7A5, SLF2, SMAD7, SMG1P7, SNAPC1, SNHG33, SNTB1, SNX25, SPNS3, SPX, ST3GAL1, ST8SIA4, STAMBPL1, SYF2, TACC1, TARS1,
TBC1D8, TBPL1, TCEA1, TDRD6, TIFA, TLR6, TMCC3, TMED7-TICAM2, TMEM267, TNC, TNF, TRIB3, TSPOAP1, TUBE1, WARS1, XBP1, XPOT, YARS1, ZBED3, ZC3H6, ZCCHC8, ZFP69B, ZNF714, ZNF718, ZNF90
